# Comprehensive Myofibroblasts Jq-1 Treatment GSE140476 1

Organism: Homo sapiens
Source: Enrichr library RNAseq Automatic GEO Signatures Human
Set type: genes differentially expressed between conditions of a GEO RNA-seq study

Up-regulated or higher (250):
ABCA1, ABCA3, ABCC1, ABHD12, ACADVL, ACAP3, ACSL1, ADAM15, ADGRA3, ADI1, ADIPOR2, AFDN, AKR1C1, ALDOA, AMFR, AP000769.1, APLP2, APMAP, AR, ASPH, ATP10D, ATP1B3, ATP2A3, ATP6V0A1, BNIP3,
BRD2, BSN, BTG1, CALM1, CBARP, CCN2, CDR2, CEND1, CHST2, CPNE1, CRYBG3, CTSA, CTSB, DBI, DCXR, DGAT1, DGCR2, DGKQ, DHRS3, DIPK2A, DNAJB1, DUSP1, DUSP6, DYNLL2, EFNB2,
EFR3B, EGR1, EIF1, EIF4A1, EIF4A3, ENDOD1, EPHX1, ETV5, FADS1, FADS2, FAM219A, FAM234A, FAM89B, FASN, FGF2, FLNC, FNBP1, FOXF1, FOXL1, FOXRED2, FTH1, FTH1P7, FTL, FZD1, G6PD,
GAPDH, GCAT, GCLC, GCLM, GDE1, GDF11, GDI1, GFPT2, GK, GLCE, GPX3, GSR, GSS, H1-2, H2AC19, H2AC6, H2AX, H2BC21, H2BC5, H3-3A, H3-3B, H3C14, H3C15, H4C14, H4C8,
HEXIM1, HK2, HMGA1, HMGN2, HMOX1, HOXA3, HOXA5, HS6ST1, HSP90AA1, HTT, ID1, ID3, IGF2R, INSIG1, IQCN, ITGB3, ITPR1, JUND, KDM3A, KIF1B, KIF3A, KLF2, KLHL21, LAGE3, LRPAP1,
LUZP1, MAP1LC3B, MAPK8IP1, MARCKSL1, MAST2, MCOLN1, MEX3D, MIDN, MMP14, MMP3, MRNIP, MT1E, MT1X, MT2A, MTMR12, MTRNR2L12, NAB2, NABP1, NDRG1, NEU1, NMT2, NQO1, NR2F1, NXF1, ODC1,
OGA, OGDH, ORAI1, OSGIN1, PAXBP1, PC, PCBP2, PCDH7, PCYT2, PDPK1, PEG10, PGD, PHC2, PIM3, PKM, PLCB1, PLOD2, PNPLA2, PNRC1, POLR2A, PPP2R3B, PRDX1, PRKAR2B, PTGR1, PTPRA,
PYGB, RABIF, RARB, RASL11A, RETREG2, RETREG3, RHBDD2, RHOB, ROBO1, RP11-159J3.1, RP5-1187M17.10, RPRD1A, RTL5, SAT1, SBF1, SDC2, SEMA6C, SERTAD1, SIRT1, SKI, SLC12A2, SLC16A1, SLC22A17, SLC23A2, SLC25A1,
SLC2A1, SLC6A6, SLC6A8, SLC7A11, SLFN5, SLIT2, SMCHD1, SOCS7, SOX9, SPTAN1, SQSTM1, SRRM2, SRXN1, SSH2, STC1, STUB1, STXBP1, SYNE2, SYNM, TALDO1, TBC1D16, TBX2, TCAF1, TFPI2, TIMP1,
TIPARP, TMEM184B, TOM1L2, TPI1, TRAPPC14, TRAPPC9, TRIM28, TRNP1, TTLL12, TUBB3, TUBB4B, TXN, TXNIP, TXNRD1, UBR4, ULK1, UNC119B, UNC13B, UNC5B, UXS1, VASN, WNK1, XPR1, ZFP36, ZSWIM6

Down-regulated or lower (250):
C1RL, THBS1, LRRC17, MYLK, SH2D4A, IFI16, CNTNAP1, TRIM22, IFITM2, GYPC, MAP3K7CL, FST, SVEP1, KDELR3, MAST4, LMCD1, SYNPO2, PLIN3, EMP3, CNN2, COL8A2, APOBEC3C, FABP3, TMEM119, CSDC2,
NYNRIN, SYNE1, CEMIP, FBLN1, EFEMP1, COLEC12, TOP2A, CYB561, LIMA1, OLFML2A, TNS3, ALDH1B1, PKIG, TNFAIP2, MYL9, CAV1, PLXNC1, RPS19, ATP9A, VSIR, CXCL12, MAZ, ZNF532, LOXL4, COL3A1,
STAT6, PTK7, ECH1, ADAMTS7, CYGB, ELN, FOXM1, C1orf198, MYOF, JADE2, EMILIN1, COL16A1, ITGA5, ANGPTL2, ARMC9, COL1A2, ZBTB47, S100A16, TMEM158, MTSS1, TAGLN, NDST1, THSD4, RNH1, SEPTIN11,
DPP4, CC2D2A, CALD1, FRMD4A, COL6A3, RARRES2, TXNDC15, PDE1C, CDC42EP3, A2M, SORBS3, LOX, SPATA20, CDCP1, TNXB, ITPR3, TGFB1I1, SERPINH1, ITPKB, CRABP2, FGFR4, COL6A6, THBS2, GDF10, CHD3,
TLE5, NOTCH3, S1PR2, MSRB3, FBLN2, DAAM2, UBA7, CACNA1C, CDH11, HR, SERPINF1, PLPP3, CSMD2, DIRAS1, NNMT, MXRA8, ADGRA2, MRGPRF, TNS2, ARHGEF40, CCBE1, MGLL, GALNT5, TMEM204, MYADM,
TNC, STING1, SERPINE1, PAPPA, P4HA2, PDGFRB, IGFBP5, LRP1, STEAP3, SHROOM3, SVIL, CD4, NEXN, CHST3, SEMA3B, LRRN4CL, LTBP4, PTGIS, PRRX1, TPX2, TPM4, MEGF6, SGCD, RGS3, C1R,
SLC25A23, NFATC4, GASK1B, C1QTNF5, CSPG4, CLIC1, TNFRSF11B, SPOCD1, SULF1, LTBP2, CALHM2, OLFML3, PODN, DCN, ADAM33, HSD3B7, TMT1A, DEPP1, PRELP, TP53I11, ISLR, TAGLN2, CLMP, TRPV2, MASP1,
MMP11, FGF7, ADAMTSL1, CTHRC1, RIN3, FSTL3, MXRA5, ITGBL1, PIK3IP1, LXN, TSPAN9, TRIOBP, SPARC, CRIP2, RAB3IL1, ZNF358, PYCR1, UACA, GREM1, TGM2, BNC2, PDLIM2, QPRT, COL14A1, HSPB7,
HNRNPA1, S100A13, IGSF10, SH3PXD2A, MOXD1, SFRP1, ADAM12, CPED1, RGMB, GPC6, CCDC80, COL1A1, NRP1, KIF26B, POSTN, TNS1, PDLIM4, DCHS1, GBP3, LRRC32, AEBP1, GPX8, TENM4, SNTB1, PRSS12,
TIMP3, HSP90B1, ACTA2, FBLIM1, BCL2L1, COL5A1, SPON2, MYO1C, SH3D19, DMKN, CTSK, IRAG1, SLC43A3, MKI67, RAB34, ANK2, MFAP4, LBH, PTPA, RGS4, ASS1, LTBP1, CHI3L1, RAMP1, CENPF

Study: GSE140476
